Set: CTDSPL2
Species: Homo sapiens
Database: Harmonizome dataset CM4AI KOLF21J CRISPRi Gene Perturbation Atlas
Description: CTD (carboxy-terminal domain, RNA polymerase II, polypeptide A) small phosphatase like 2.  (NCBI Entrez Gene Database, 51496)
Set type: gene perturbation
Association: gene-gene perturbation associations by differential expression of gene A following perturbation of gene B
Measurement: gene expression by RNA-seq

Increased expression (275):
PCDHA3, ZFP57, PON1, ADTRP, TMEM171, UCP1, SLC22A13, SPINT3, TNIP3, TGFB3, SUSD2, BIRC7, POSTN, TRPV6, AKR1C2, SLC16A11, SCRG1, TMEM229A, OR2A7, ISM2, C7orf78, ZNF582, TPBGL, GJA5, TNFRSF13B,
CHADL, SLC5A2, A4GALT, RSPH6A, BAAT, GSG1, MRC1, GALR3, TMC2, SPHK1, AIPL1, DNAAF3, FAM181B, CFAP53, SPAG6, SLC10A4, RAMP1, LHX1, WAS, RASSF6, TTC6, BHLHE40, GUCY2F, WDR5B, C9orf152,
KCNIP3, RLN1, GMNC, S100A2, HBZ, CRYGB, MMP28, ZFYVE27, MPZ, ST8SIA4, CATSPERT, NFIX, ZNF728, RAG1, PANK4, FDXACB1, ALX3, TRPC7, PLN, HEY1, ARHGEF35, SLC2A7, RSPH4A, TMPRSS4, NECTIN4,
H1-6, DUSP13B, SAXO4, PRRT1B, RAMACL, SPDYE12, SMIM31, CFAP276, ATOSB, PLAAT2, GPRASP3, GK3, LOC122539214, ERG28, IGSF22, RASD2, MYOT, COG2, PRRT4, MC1R, BHLHA9, TFEB, ZIC4, MSX1, FAM178B,
GOLGA6L2, FPGT, AMBP, NXPE1, TCF23, EXOC3L4, ZNF442, TSPAN1, GPR37L1, GCSAM, GATA5, CLEC6A, SLC22A8, SDR16C5, CNTN5, C9, ALG10B, C2CD5, EXOC3L1, SVEP1, NGB, PGR, OXGR1, DNAH12, OR5B2,
ADGRD2, GPR12, TNR, LYG2, KRT222, GCOM1, CNTF, PSD, GAGE10, MBOAT4, FBXO39, MSMP, PCDHGB1, NPPA, NMBR, FNDC1, CDH15, LRRC43, SRRM5, ADGRD1, GPR68, ACSBG2, MESP2, FBXO47, EGR3,
ZNF843, EPHA10, RASL11A, RBM24, IL9R, CTXN2, EMILIN1, LIN7B, SSC5D, HPX, XIRP2, CDH17, DMRT1, CYS1, TRIM54, EMP1, GDPD3, DRD2, KCNN4, SPEF2, DNAJC22, DNAH5, AZU1, PLA2G5, IFITM10,
ALOX12B, GPR146, MST1R, ADAM21, TGM2, FRMPD1, EVI2A, TNMD, GSDMA, MICA, TPH1, GRM2, TTLL11, KRTAP13-4, ADAMTS18, CLEC2L, OTX1, NLRP6, NLRP7, KCNH3, PPP1R27, DNAJC28, CSPG4, KCNA2, CIDEA,
PCDH20, MFSD6L, GABRD, PLA2G2A, TBPL2, SERPINB4, MMAA, CPN1, ADGRF5, ADAM12, ROM1, PCSK1, APOL6, AMER3, SCN3B, PSORS1C2, NUTM2B, PLGLB2, GH2, CCND1, H2AC21, ZC3H12A, BST1, UNC80, SPINK2,
PLA2G10, CACNG4, ZBTB33, SGSM3, WFDC1, LTBR, HS3ST5, TAF11, ATF7IP2, ANKRD12, ARHGEF19, ENTPD7, SFXN2, PLEKHB2, MARCHF2, RRP36, CHD6, PABPC4, ZBTB22, IFNAR2, SYT16, RAB7A, CADM1, SLC38A1, TRPM7,
PEX2, ERI3, SNAP91, HLA-DOA, PIK3CB, PER2, TRAPPC13, GRIP1, GPX7, NTS, TSC22D2, SFRP2, FXR2, NANP, GORAB, BBS9, LRR1, ABLIM1, NRXN3, BLTP3A, PRKAR2B, ACTN2, WDR19, OTULIN, IFT54

Decreased expression (128):
CFAP90 GJA4 PLEKHG4 PTGES ELMO3 KCNJ9 SLC15A3 CDK15 LGALS3 ATP2A1 DCST1 SLFN5 MAP4K1 ABCD1 SLC7A7 ANKRD13B NKX3-1 FBXO44 COL6A3 TENT5C EPOP LRRC75A ZNF527 ZNF221 RHCE
BEST4 RBM44 PRR4 DMXL2 REC114 TLR3 TMEM17 NR1I2 IDO2 HSPB8 ABHD14B TYMP LCN2 PDHB OPRK1 SPRYD3 LAYN CXCR5 C11orf96 MAP10 CREB3L2 GCNT7 NXNL2 CACYBP ADAM10
PYGO2 NABP1 MYH14 RBP7 DACT2 BCL2L2 MRPL12 ZNF185 WNT9A POLM MDM2 C1D IFNGR2 C1orf50 PPM1G TMEM26 API5 USP1 TCP1 ASL VRTN SLC38A10 C1orf94 FABP7 DCLRE1B
KHK QTRT2 NHERF2 SETD4 SAMSN1 PPP4R3B PMF1 CHUK FIGNL2 OGFR ACTG1 AK5 SLC4A10 VCP CD82 CYP46A1 DPYSL2 COQ9 PTDSS1 RAPGEFL1 ARRDC3 SMOX SYT7 CRTC1 BET1
YJU2 EDEM2 GANC PLSCR3 NME3 HNRNPK BCAS2 FGD1 PTPRZ1 GMPS PEX7 ST3GAL6 TCOF1 GLRX FRY NLGN2 DGKA VASH1 ACKR4 MOB4 ARHGEF16 C1orf35 FRZB MXRA5 DOK3
BMI1 GSDME BCL7B
